Gene set: MAK
Species: Homo sapiens
Database: Harmonizome dataset LINCS L1000 CMAP CRISPR Knockout Consensus Signatures
Description: male germ cell-associated kinase. The product of this gene is a serine/threonine protein kinase related to kinases involved in cell cycle regulation. It is expressed almost exclusively in the testis, primarily in germ cells. Studies of the mouse and rat homologs have localized the kinase to the chromosomes during meiosis in spermatogenesis, specifically to the synaptonemal complex that exists while homologous chromosomes are paired. There is, however, a study of the mouse homolog that has identified high levels of expression in developing sensory epithelia so its function may be more generalized. Three transcript variants encoding different isoforms have been found for this gene. [provided by RefSeq, Jul 2011] (NCBI Entrez Gene Database, 4117)
Link: https://ncbi.nlm.nih.gov/gene/4117
Set type: gene perturbation
Association: gene-gene associations by differential expression of gene A following perturbation of gene B
Measurement: gene expression by L1000 assay

Increased expression (250):
ID1, S100A9, NUSAP1, KRT19, S100A8, PBX1, LYZ, CDC20, SKIC8, PRC1, KIF20A, TYMS, SPINT2, CDCA4, IDH2, S100A7, ANXA6, SUB1, CSRP3, LMNB1, OLFM4, CPVL, HMGB2, NEK2, BIRC5,
MCM6, DLD, ANP32E, LTBP1, CCNB1, IMPA2, CXCL9, CCNA2, PCNA, PSIP1, RRM2, PRKAR2B, DLGAP5, CRISP3, H2AZ2, SLC24A3, GINS1, LCN2, PTTG1, RAD23B, TMSB15A, NXN, SLPI, CAMP, PEG3,
CXCL12, SLC35E2B, PCLAF, SFRP1, MMP9, POLE2, HMBS, NTS, NDN, SRSF6, TPBG, CSF2RB, ITM2A, SEPHS1, SUCLA2, CDKN3, S100A12, GJA1, ATP11B, H2AX, LRBA, HMGB1, FGFR3, LTF, CP,
NHERF1, S100P, NUCKS1, PITX1, CD40, TMT1A, FST, SLC25A11, HMMR, OIP5, AKR1B10, TRMT5, GTPBP8, ELANE, NQO2, NUDT11, CLC, NCAPD2, VSNL1, COL1A2, CBX5, LBR, VCAM1, HNRNPA0, PTCH1,
SDC1, LTA4H, RBFOX2, RARRES1, PRDX2, NELL2, WNT5A, PPA2, ALDH3A2, RAB25, ATG3, KYNU, MRPL12, MS4A3, PXDN, RNF130, GINS2, NIPSNAP2, TSEN2, ADCY3, TAL1, DEFA4, NPR3, ANGPT1, SELENOP,
SUCLG1, NR2F1, CES1, CADPS2, PRKD3, DLST, RFC3, ASPM, HNRNPA3, KIF11, RNASE2, H1-10, ZW10, PEX11A, IGFBP5, SKP2, ANKRD46, PGD, FCER1A, EZH2, TFDP1, THYN1, CCNB2, MS4A6A, RPS4Y1,
TST, TIA1, CDCA3, SLC37A4, ALDH3A1, MGP, HELLS, MCM2, RXRA, NCAPG2, RACGAP1, IDH3A, DPY19L2P2, SDHD, BLTP2, CENPF, TBC1D16, PI3, ELP1, RPIA, CEACAM8, SPATS2, ITGAE, MKKS, FGL2,
CDKN2C, NDC80, SRSF7, PIP5K1B, SRP72, PRIM1, TMEM106C, CYP26B1, HIRA, ACOX2, PLA2G4A, HDDC2, OLFM1, TPX2, INSIG1, SIVA1, ELP4, TSPAN4, LMNB2, PPP3CB, BPI, FLOT2, IFT27, CKAP4, MFF,
ALDH1A2, ELP5, ATF1, BCLAF1, CERK, STUB1, CFLAR, CCKBR, CCDC85B, SNUPN, CLEC10A, MACROH2A2, MAD2L1, UNG, SNCAIP, NPM3, CDC42, DNMT1, FANCL, DDHD2, PLBD1, CENPX, HBD, CA11, SMC2,
N4BP2L2, TMEM168, CRIP2, HADHA, RANBP1, UBAC1, PLPBP, DET1, ISOC1, PAFAH1B3, MAN1A2, UQCRC2, SMC4, HNRNPH3, NMU, ISYNA1, DUT, TLE2, HMGN1, SPC25, FUT1, HGSNAT, AKR1A1, MPO, KRT13

Decreased expression (250):
IFI27, HSPA1A, LSM5, CDKN1A, ISG15, IFIT3, MX1, LGALS3BP, IFI6, CXCL14, MVP, HERC5, IFI44L, BHLHE41, TM4SF1, OAS2, SPINK1, OAS1, OASL, ISG20, AKAP12, GAB2, SPOCK1, TAC1, IFIT2,
PLA1A, TENT5A, TCIM, SST, BAG3, SP110, MX2, GADD45A, NRIP3, H2BC5, RTP4, IFIH1, PPP1R15A, OAS3, IFIT1, DIPK1A, HSPB8, RRAGC, NT5E, EGR1, ACOT9, TGFBR3, IFI44, RIGI, PLEKHB1,
AQP3, IFI16, IL6R, IRF7, HSPA6, GPNMB, PMAIP1, HSPA2, LBH, IFIT5, KLK11, HERC6, RNPS1, CLIC5, RSAD2, TBC1D8, SCUBE2, SORBS1, CXCL2, SAT1, OXTR, GNG11, STK10, CFB, ATF3,
EGR2, KLF6, TRIM22, GDF15, DNMBP, QDPR, MYO1B, SP100, VDAC1, TNFRSF21, CCN2, SAMD9, ABCA8, AHR, P4HA2, HSD17B11, GLRX, TIMP1, ABHD4, TOX3, AZGP1, S100A10, GATA6, NIBAN1, HNMT,
NEDD9, HMOX1, TFF3, AQP1, ADAM10, RRAD, RPS27L, SERPINA3, CALCA, OSBPL10, IRF9, APOD, THBD, DRAM1, AMACR, KRT14, CCN3, EGR3, FABP4, PRAME, LYPD1, LIF, PARP12, RCAN1, TSPAN1,
PSMD9, STX3, ARHGAP29, XIC, E2F2, GEM, CRYAB, DHRS2, ZCCHC2, AMIGO2, IL6, IFITM1, QSOX1, TMEM140, SLC44A4, PLIN2, CHIC2, DNAJB1, RELB, BIK, BTG1, FYN, RPS6KA3, SLC25A46, NAV2,
SRPX, KANK1, MAD1L1, UBE2L6, IER5, TTC39A, CXADR, SWAP70, GNG5, PLAAT3, SPTBN1, EGLN1, KDM3A, RFTN1, MLLT11, PLP1, GPR137B, SECISBP2L, ZEB2, UPP1, PRSS23, SYBU, SLC7A11, KLF4, ME3,
PLA2G2A, TNFRSF12A, S100A11, RIPOR2, DEFB1, OPTN, TMPRSS2, DDX11, RUBCNL, UBFD1, PKD1P1, TXNDC9, TIPARP, COL4A1, LAMP1, JAG1, GNG12, CAVIN3, CAPN3, PLPP1, KLK6, IRS2, CTH, USP6NL, SEC61G,
ZMAT3, MEN1, ECM1, FOXO1, IGF1R, MCAM, BAMBI, PSMB8, ACLY, TUFT1, CDH2, MAP4K4, SLC30A1, ARAP2, PHLDA1, SMS, TDRD7, TKTL1, TMEM255A, TUBB2A, BCAS1, KLHL24, TNFRSF10B, TCTA, GPRC5A,
AIM2, RABEP2, RNF128, SULT1C2, DST, TPP1, ATP5F1E, HBEGF, LGALS3, COQ10B, TSC22D1, A2M, PARP8, KDM5A, ATOX1, WLS, CD36, DCLK1, PAEP, XAF1, TUT7, POLDIP2, DUSP10, NEFH, CXCL1
